Gene set: Up-regulated Genes In Brown Adipose Tissue Of HD Q175 Mice PMID26900923
Species: Homo sapiens
Database: Enrichr library HDSigDB Human 2021
Study: PMID:26900923
Set type: gene signatures collected for Huntington's disease research
Resource: https://www.hdinhd.org/

Genes (167):
AACS, AARS2, ABCB8, ABCG1, ABHD1, ACAA2, ACACB, ACKR5, ACO2, ACOT11, ACSF3, ADIPOR2, AFG3L2, AIFM2, APEH, ARHGAP26, ATP5F1A, B4GALT4, BCL7B, CAT, CAV1, CD151, CDK5RAP1, CEBPG, CIAO3,
COL27A1, COQ8B, COX10, CS, CYC1, CYREN, DCLRE1B, DDIT4, DHRS3, DLAT, DYSF, EGLN1, EIF4E3, ENO1, EPN2, FAM241A, FASTKD4, FGF14, FLAD1, FOXQ1, GALNT11, GGTA1, GIMAP5, GPD1, GPD2,
GRB14, GRTP1, GTPBP3, GTPBP8, GYPC, GYS2, H1-2, HADHA, HDHD2, HECW2, HEY2, HIPK1, HK2, HOXC4, HOXC5, HOXC6, INAFM2, IRF2BPL, ITPRID2, JMJD8, KLF13, L3HYPDH, LETMD1, LONP1, LPIN1,
LTBP2, MAPKAP1, MARS1, MIEF1, MIGA2, MIMS1, MLXIPL, MMAB, MRPS18B, MYO10, MYO1B, NAB1, NAMPT, NBR1, NDRG3, NOA1, NUDT12, NUDT13, OPA1, PCYT1A, PCYT2, PDE3B, PEX11A, PFKL, PFKP,
PHLDA3, PIGQ, PISD, PLIN5, PLPP6, PNPLA3, PPIP5K1, PPP1R3B, PPP2R5A, PRDM16, PRKCH, PTP4A1, RAF1, RALGAPA1, RANGRF, RASGRP2, RBCK1, RFX2, RGS3, RIPK4, RNPEP, S100B, SAMM50, SARS2, SDK2,
SEMA6B, SEMA7A, SERPINI1, SF3B2, SH3BP5L, SH3KBP1, SIRT7, SLC18B1, SLC1A5, SLC25A19, SLC25A48, SLC35A4, SMARCB1, SMARCD2, SPG7, SPSB1, SREBF1, STARD5, SUN2, SYDE2, TALDO1, TARS2, TCHP, TCIM, TCTN3,
TEF, TIMM44, TIMP4, TRAP1, TRARG1, TRMU, TSFM, TSPAN13, UBE4A, UQCRC1, VLDLR, VPS52, YAP1, YWHAG, ZNF329, ZNF585A, ZNF585B
